CPC004 MCF7 6H-sappanone a trimethyl ether-10.0
Homo sapiens, Enrichr library LINCS L1000 Chem Pert

Set type: genes differentially expressed after treatment with a drug or compound
Resource: https://clue.io/

Up-regulated or higher (28):
- AMZ2 (archaelysin family metallopeptidase 2)
- RFX5 (regulatory factor X5)
- HTR3A (5-hydroxytryptamine receptor 3A)
- ARRB2 (arrestin beta 2)
- EP300 (EP300 lysine acetyltransferase)
- FKBP1A (FKBP prolyl isomerase 1A)
- MBNL2 (muscleblind like splicing regulator 2)
- AK2 (adenylate kinase 2)
- APBB2 (amyloid beta precursor protein binding family B member 2)
- DKFZP434A062 (uncharacterized LOC26102)
- ADCY2 (adenylate cyclase 2)
- ANKRD12 (ankyrin repeat domain 12)
- CASKIN2 (CASK interacting protein 2)
- CLN5 (CLN5 lysosomal BMP synthase)
- EVL (Enah/Vasp-like)
- PTK2B (protein tyrosine kinase 2 beta)
- ALDOB (aldolase, fructose-bisphosphate B)
- CNMD (chondromodulin)
- SH3BP5 (SH3 domain binding protein 5)
- SYNGR3 (synaptogyrin 3)
- USP14 (ubiquitin specific peptidase 14)
- GNL3L (G protein nucleolar 3 like)
- BNC2 (basonuclin zinc finger protein 2)
- CD81 (CD81 molecule)
- FOXC2 (forkhead box C2)
- CCR9 (C-C motif chemokine receptor 9)
- CLN3 (CLN3 lysosomal/endosomal transmembrane protein, battenin)
- TMEM258 (transmembrane protein 258)

Down-regulated or lower (15):
EID1, URI1, ADAMTS7, CCT8, CD164, HFE, PTMA, NR4A2, ATP2B2, PHC1, LHCGR, DCPS, ANO10, KLHL35, ITCH
